CBARP
Homo sapiens, CM4AI KOLF21J CRISPRi Gene Perturbation Atlas, Harmonizome

Up-regulated genes (192):
TMPRSS6, OXGR1, HPR, CHI3L1, PCF11, MED11, EXOSC10, PAX9, EPC2, S100A3, SLITRK1, FBXL8, LPAR5, ADGB, ODR4, FILIP1, SVBP, OPRL1, BTNL3, AREG, PDK4, CEP295NL, TMCO5A, USP16, EEF1AKMT1,
AGR2, PDF, PTPN7, C5orf46, SYCP1, PPP1R3A, ADAM20, RSPH10B2, GALNT15, U2AF1, TLR8, DOK7, MBOAT4, CDKN2B, OR8D4, MPIG6B, APOA2, PTPRH, STYXL1, ARHGDIB, LMOD2, IFITM3, AOC1, TIA1, C11orf91,
CELF6, MAPK11, OLIG1, OTOP3, KLK3, TCIM, MEIOSIN, NANOS3, GRP, SP140, TRH, PGLYRP2, KIF3C, LGALS4, SPINK4, CRYBA1, NTN5, ABHD5, GNAT2, CHADL, LGALS2, GGTLC3, GAR1, H4C15, SPAM1,
DYNLRB2, KRTAP5-7, LILRB5, RRAGB, ANXA13, CCDC185, LY9, ZNF596, LRRFIP1, FAM216B, FAM90A26, NCF1, PSMB10, PLA1A, LAMTOR3, NLRP14, GNG5, TEX48, TNS1, MS4A6E, CCDC187, PLS1, TBXT, RETNLB, IGFL3,
GPBAR1, SLC23A3, DOCK9, SAP30L, NPPA, H2BC1, CLEC2A, FGL2, RPP30, LIPJ, TIPARP, EPPIN, PCDH12, GH2, RPA2, LRRK2, POU3F2, PLA2G4D, KCNK9, TMEM191B, USP17L7, ASB9, CXCL5, ST6GALNAC1, FCN3,
ASB17, HS6ST2, LRRC71, SEC24C, FOXD1, IMPG1, MAP2K4, NDP, CYP4F12, LHX2, FAM177B, KRTAP10-7, LRRN4, TUBB1, CSAG2, MST1, STARD6, ZNF71, SIK2, RPEL1, CRB1, MS4A13, THEM5, GPR4, XRCC5,
AHSG, PTK6, PGM5, RGS4, FAM187B, CAPN9, TMEM89, C1orf146, C10orf105, NR2F1, CCDC80, LRRC15, NR2C1, LCN2, TPPP, ZAR1L, CYTH4, SMPX, SCGN, OR56B1, MRPL41, FGF10, MMP20, OR52I2, TRIM74,
CABP4, SELL, RRAD, ERVV-1, OR10AG1, SPMIP1, PATE2, PENK, LRRD1, TRPV5, FOLR1, CRISPLD1, CXCL16, CAMP, SLC22A11, GATB, CCR3
